CRCGN017_MCF10A.WT.HP_24H:I20
Homo sapiens, Harmonizome dataset Carcinogenome Chemical Perturbation Carcinogenicity Signatures

tributyl phosphate 33.32 um perturbation at 24 h in MCF10A.WT.HP (Carcinogenome)

Set type: small molecule perturbation
Association: gene-small molecule perturbation associations by differential expression of gene following small molecule perturbation
Measurement: gene expression by L1000 assay

Increased expression (7):
TLR4, STAMBP, TBX2, GRB10, FBXO7, CNRIP1, GARRE1

Decreased expression (22):
- ACOT9 (acyl-CoA thioesterase 9)
- TIMM9 (translocase of inner mitochondrial membrane 9)
- GDF15 (growth differentiation factor 15)
- TIMM17B (translocase of inner mitochondrial membrane 17B)
- NISCH (nischarin)
- NT5DC2 (5'-nucleotidase domain containing 2)
- ARID4B (AT-rich interaction domain 4B)
- OGFRL1 (opioid growth factor receptor like 1)
- SNX7 (sorting nexin 7)
- FPGS (folylpolyglutamate synthase)
- ACAA1 (acetyl-CoA acyltransferase 1)
- NUSAP1 (nucleolar and spindle associated protein 1)
- PRDX4 (peroxiredoxin 4)
- PHKA1 (phosphorylase kinase regulatory subunit alpha 1)
- FHIT (fragile histidine triad diadenosine triphosphatase)
- HRC (histidine rich calcium binding protein)
- SGK1 (serum/glucocorticoid regulated kinase 1)
- ATXN7 (ataxin 7)
- JMJD7 (jumonji domain containing 7)
- LILRA3 (leukocyte immunoglobulin like receptor A3)
- IQSEC1 (IQ motif and Sec7 domain ArfGEF 1)
- MYH7B (myosin heavy chain 7B)
